Organism: Homo sapiens
Source: Enrichr library LINCS L1000 Chem Pert Consensus Sigs
Set type: genes differentially expressed after treatment with a drug or compound
Resource: https://maayanlab.cloud/sigcom-lincs/#/Download

Up-regulated or higher (242):
A2M, ADD3, ADI1, ADM, AK4, ALAS2, ALDH5A1, ALDH6A1, ALOX5, ANPEP, AQP1, AQP3, AQP9, ARG1, ASPN, ATXN1, AZGP1, BANK1, BBOX1, BPHL, C1S, C3, CA2, CAPN3, CARMIL1,
CASP2, CD40, CD74, CDC20, CDK2, CEACAM1, CEACAM5, CENPU, CFB, CFI, CHMP4A, CKB, CKS2, CLCN3, CNN3, COL1A2, COL6A2, CPA3, CPOX, CRELD2, CRIP1, CSAD, CSGALNACT1, CSRP2, CXADR,
CXCL12, CXCL13, CXCL14, CXCL5, CXCL8, CYP4B1, DACH1, DAXX, DCXR, DHRS11, DIP2C, DNAJA3, DRC9, DSP, DUT, ECHDC2, ECPAS, EIF2S3, EIF4G1, EIF5A, ENO2, ERBB3, EYA2, FAM162A, FGF13,
FKBP4, FNDC3B, FXYD3, GAS1, GATM, GCLC, GGA1, GINS1, GNAL, GOLM1, GPI, GPM6B, GREB1, GRIA2, GSTA1, HAT1, HDHD5, HEY1, HLA-B, HLA-DRA, HLA-DRB1, HMGB2, HMOX1, HNRNPL, HSP90AA1,
HSPA6, HSPD1, IGFBP2, IGFBP5, IL17RB, IRF7, ISG20, JCHAIN, KDM3A, KDM4C, KIF1B, KRT5, LAGE3, LEF1, LMO4, LPP, LRIG1, LTB, LTF, LUM, LXN, LY75, LYST, MAF, MAOB,
MARCKSL1, MBTPS1, MCM5, MDK, MICAL2, MMP11, MMP9, MSMB, MT1E, MT1F, MT1G, MT1H, MT1HL1, MT1M, MT1X, MXI1, MYLK, MZB1, NDN, NEMP1, NETO2, NFIB, NME5, NPTX1, NRGN,
NUSAP1, OLFM4, P4HB, PAPSS1, PBLD, PCK1, PCLAF, PCP4, PCSK5, PDLIM4, PDZK1IP1, PDZRN3, PFKFB3, PHF21A, PI3, PIM2, PIP5K1B, PLCB1, PLOD2, POLG2, POSTN, POU2AF1, PPOX, PPP3CA, PRAME,
PRDX2, PRR15L, QDPR, RANBP1, RCN1, RGCC, RNF167, RNH1, RORA, RPL10, RPS6KA5, RRM1, SAT1, SAXO6, SCGB1D2, SCGB2A2, SCUBE2, SELENBP1, SELENOP, SEPHS1, SERPINB3, SERPINB4, SERPINI1, SFRP1, SLC15A2,
SLC16A1, SLC22A4, SLC25A37, SLC2A3, SLC4A1, SLC6A8, SMAD1, SMC2, SNAP25, SNCA, SORBS1, SORD, SOX9, SPARC, SPARCL1, SPINK5, SPOCK1, SPP1, SVIL, TAC1, TAL1, TBL1XR1, TBX3, TCFL5, TCN1,
TESK1, TFF3, TGIF1, TMEM158, TNC, TPD52, TUBB2A, TYMS, UBE2C, UCHL1, USP18, XPO7, YPEL1, ZBTB16, ZBTB20, ZNF395, ZWINT

Down-regulated or lower (245):
ABHD11, ACOT9, ACTA1, ACTC1, ADGRF5, AGR2, AHR, AK1, AKR1B1, AKR1C1, AKR1C2, AMIGO2, ANXA4, AP5M1, APH1A, AREG, ARHGDIB, ARSJ, ASS1, BCAM, BTBD3, C7, CA3, CALHM2, CASP4,
CAV2, CD44, CDH11, CDKN1A, CDR2L, CEBPA, CFH, CHAC1, CILP, CITED2, CKM, CLEC3B, CLIP2, CNPY3, CPVL, CSRP3, CST1, CST3, CTSD, CTSL, CTSZ, CYB5R1, CYP1B1, CYP51A1, DAAM1,
DACT1, DAPK1, DDAH1, DHRS2, DKK1, DLC1, DLGAP4, DLK1, DNM1L, DPM3, DPYD, DSE, DUSP11, E2F2, ECM1, EDN1, EFEMP1, EFHD2, EGR2, EHD2, ELK3, ELN, ENC1, ENG, ENPP1,
EPHA3, EPHX1, EREG, EXT1, F2R, F2RL1, FAT4, FBN2, FCMR, FGD6, FHL1, FILIP1L, FJX1, FLRT2, FUT1, FXYD5, FZD2, GADD45A, GNAI1, GPX2, GRK2, GSTP1, HDAC9, HEATR1, HEG1,
HIP1, HOPX, HSD17B2, HSPB7, HSPB8, HTRA1, IER5, IGFBP4, IGFBP6, IL18, IL1A, IL7R, INAVA, IPO13, IRS1, ISL1, ITGA4, ITGBL1, ITM2A, KCTD12, KIF14, KIF1A, KLHL41, KRT7, L1CAM,
LAT2, LBP, LDOC1, LGALS3BP, LIMCH1, LIPG, LMNA, LRP10, MAP1B, MAPKAPK2, MBP, ME1, MEF2C, MEST, MET, MGLL, MN1, MS4A4A, MUC5B, MYH2, MYL1, MYL2, MYOF, NAV3, NDNF,
NFKBIE, NGF, NPTX2, NYNRIN, OBSL1, OLR1, OPHN1, OPN3, OXA1L, OXTR, P3H2, PAPSS2, PDE4DIP, PDLIM5, PEA15, PEG10, PFKL, PHLDA2, PID1, PIEZO2, PLAC8, PLD3, PLK1, PLXNB2, POGK,
PPIC, PRKCH, PROCR, PRSS8, PSCA, PSG5, PTGIS, PTPN13, PUDP, RAP2B, RGS10, RGS16, RHOBTB3, RHOD, RP2, RPRD2, RPS6KA3, RTN2, S100A11, S100A4, S100A8, SC5D, SGCE, SKAP2, SLC17A6,
SLC2A6, SLC38A1, SLC39A8, SLC7A11, SLCO1B3, SLN, SMAD7, SMPDL3A, SORL1, SPINK1, SPINK2, SQOR, SQSTM1, STEAP3, STS, STXBP2, SYNJ2, TBXAS1, TCTA, TFPI, TGFB1, TGFBI, THBS2, TIMM9, TIMP1,
TIMP3, TLR4, TLR7, TM9SF3, TNNC1, TNNC2, TNNI1, TNNI2, TNNT1, TPM4, TPST1, TSC22D2, TTN, TUFT1, TWIST1, UPK1A, VSIG4, WTAP, YWHAE, ZMAT3

Gene list: Amlexanox
